MAP4K3
Homo sapiens, CM4AI KOLF21J CRISPRi Gene Perturbation Atlas, Harmonizome

Up-regulated genes (281):
GHRHR, LBP, S100Z, DEPP1, COL1A1, HTR3B, WDR90, HLF, CCN5, FURIN, SPRY4, RNF224, C8orf48, DYDC1, SEMA4B, PLEKHG7, MUC5B, PSORS1C1, SETD1B, SGPP2, IBSP, BRD2, GRPEL1, GPR26, KHSRP,
MYZAP, NECTIN4, SEL1L2, C3AR1, ANGPT4, EXD2, NUP210L, FAM163A, CIAO2B, GTPBP6, DMRT2, PMP2, NDUFV1, MYADML2, HGFAC, LIPA, SHARPIN, LRRC61, HCRT, SLAMF6, IL31RA, CALHM4, KDM2A, TRIM42, SLC26A1,
MANSC1, PHACTR3, UPK3BL2, SAMD5, ANGPTL8, CXCR2, IFITM5, RAB6A, VN1R1, HES3, GUCY2F, ZBBX, CMKLR1, SCNN1D, TTLL5, ADAM2, PITX3, RGPD4, TMEM276, MX2, CHMP2A, FNDC1, GALNT15, ZIC3, SMUG1,
SPDEF, NR1H4, CD28, SIM1, KLHDC1, REEP1, GFAP, SGK2, COL6A6, SLC36A3, STAB1, SSTR3, NPAS4, PROK1, PTGER2, WBP11, MROH5, ZUP1, IL32, SAG, CLEC18C, ZNF605, TYK2, LMOD2, LIMS3,
CAB39, CD248, TTI1, C1QL2, ABCB1, H1-6, ZNF841, PTGDR, CYP26B1, TEX29, PASK, EPX, SCRN2, C7, DDR1, POTEA, CCDC85B, KLK6, KRT8, VASH2, CA4, SMIM17, RASSF9, ARMCX5-GPRASP2, FER,
SHC2, KCNK15, USE1, TSPAN1, KLHL3, KLF1, LEP, POLR2L, TRAPPC1, FAM240A, H2BC12L, TSLIG3B, ARHGEF15, TSC22D3, CBX6, PCDH12, CYP27B1, RPH3AL, POM121L2, PEX2, C2CD4B, CCDC163, MYOT, TUBB8, SPMIP8,
PTPN20, TMEM235, CHSY3, B3GALT2, C9orf72, GALP, EBI3, DLX2, MAPK4, SLC5A4, F8A2, NR1I2, H3-5, RBM24, MRPS17, LDLRAD1, CXXC1, SLC38A3, CRX, PCDHA2, RNF39, CYB561D1, NYAP2, CHRNB2, TMEM88,
ZNF804B, SERPIND1, RSPH14, SRGN, GOLGA8N, TAL2, FBXO41, PABPC1L2A, THRAP3, OPRK1, LOC114841035, H4C14, UTS2R, THBD, SIM2, MB, PPBP, RHCG, CLCF1, F2, SH2D1B, CLEC4G, ELOVL6, ASB5, SPATA4,
RGPD5, DPP8, BLOC1S5, DNER, MFAP4, FIBIN, TBX20, TEX12, APOBEC4, GTF2I, AOC1, IL19, COL15A1, SHISA8, HPR, BTK, CLEC5A, STMND1, AMBRA1, CXCL14, SYNE2, OPRL1, HBD, ELP5, UPP2,
ZNF276, IL6, TNNT3, TSC2, CELA2A, SPSB1, KLHL6, HIC1, AOC2, ZP1, MAPKAP1, TP73, RGPD3, CREM, CPHXL, CLDN16, GDPD3, PDE6A, PROC, PRSS35, NDST4, LRRK2, APOC2, GOT2, CHD5,
PIM1, TUBA3D, PRXL2B, C19orf38, RAG2, CIMAP2, PLA2G2C, GOLGA8K, CCR8, GPR17, TTBK1, HNRNPC, PNLIPRP2, ZNF534, MS4A4A, SLC39A5, CA5A, GPR25, CPLANE1, C2orf80, MEIS2, ALOX15, VPS41, SOWAHB, RIMBP2,
SLC6A4, KCNK16, MBOAT7, CFAP251, SLC22A24, IGFL2
